CPC019 MCF7 24H-BRD-K57678861-10.0
Homo sapiens, Enrichr library LINCS L1000 Chem Pert

Set type: genes differentially expressed after treatment with a drug or compound
Resource: https://clue.io/

Up-regulated or higher (94):
ABCF2, IL27RA, HLA-F-AS1, UGT8, MELK, BIRC3, GHR, TBC1D9, NPTX1, UGDH, LSM14A, MFSD1, IGF1R, NOP14-AS1, ATP6V1C1, CLN3, INO80B, ANK2, RAD54L2, CLCNKB, ARID4B, ALOX5AP, ZNF132, PLS1, FGFR4,
ATXN2L, BFAR, GTPBP8, CCL5, ALPG, ARHGEF18, DPYD, CCDC144A, GRM5, NALF2, CCL18, GPRASP3, CD81, APEH, TMEM258, ATP6V0E1, NRF1, CDC20, BTD, COPS8, BNIP3, IL1R2, CD163, ATG5, H2BC21,
CARMIL1, CAPRIN1, GFAP, ABI2, NPHP4, DCK, CCNA2, ARHGAP11A, SNX6, CACYBP, KAT8, CDC14B, GNAT1, C14orf93, TDRD3, MISP, ANKRD12, CASKIN2, IL22RA1, TNPO2, CARD10, ATP6V0A1, HOXB8, EP300, PRKCI,
JPT2, ADH5, H2AX, CHN2, OSBPL7, CREB1, CRYGC, PECR, AK2, DEFB1, HEXB, NPRL2, GAPDH, BMP3, PARM1, ITCH, CD209, NPRL3, DHX9

Down-regulated or lower (18):
- KCNJ12 (potassium inwardly rectifying channel subfamily J member 12)
- DUSP4 (dual specificity phosphatase 4)
- ATP2B4 (ATPase plasma membrane Ca2+ transporting 4)
- WASHC3 (WASH complex subunit 3)
- GRIK5 (glutamate ionotropic receptor kainate type subunit 5)
- CENPF (centromere protein F)
- NUDT21 (nudix hydrolase 21)
- CNOT4 (CCR4-NOT transcription complex subunit 4)
- GOLGB1 (golgin B1)
- IGFBP3 (insulin like growth factor binding protein 3)
- MROH9 (maestro heat like repeat family member 9)
- EIF2B4 (eukaryotic translation initiation factor 2B subunit delta)
- RPS6 (ribosomal protein S6)
- PTPN21 (protein tyrosine phosphatase non-receptor type 21)
- EED (embryonic ectoderm development)
- CHI3L1 (chitinase 3 like 1)
- CAT (catalase)
- GUCY1A2 (guanylate cyclase 1 soluble subunit alpha 2)
